Organism: Homo sapiens
Source: Enrichr library LINCS L1000 Chem Pert
Set type: genes differentially expressed after treatment with a drug or compound
Resource: https://clue.io/

Up-regulated or higher (141):
TCP11L1, DST, PPP6R1, DOCK2, CCDC144A, KIR3DL1, DBH, ALAS1, LHCGR, COPS7B, ACOX3, GNAI2, BIRC2, ANKRA2, APLP1, ADCYAP1, ADAM23, DR1, IGF2R, AAK1, CRISP1, CNPPD1, RASA1, CYP2E1, MELK,
PLPBP, IDS, PRPF18, LHFPL6, BHMT2, ATXN10, ARL4C, COPS8, ENSA, JMJD7, CCNA2, ABCC8, PPIA, ATXN2L, APLNR, ZNF586, TRIB3, CALCRL, DUSP22, CRH, LST1, PATJ, NOP14-AS1, NPHP4, ADSL,
GSTM1, CDC27, ZNF862, CLEC16A, NR3C2, ULK2, RIPOR1, AP1S1, NTRK2, BTF3, ELK1, CCND2, AKR1C3, IDUA, BAX, MRM1, ABCA3, POU3F2, NFIB, XK, COCH, DSG2, BMP15, BNIP3, CLU,
NOTCH1, CHIT1, SPIDR, ABCC3, DHRS12, DDX52, HSPH1, NPTN, CD3E, IKBKB, CYP2A6, AURKA, APOE, ALDH7A1, ATP6V0A2, EN2, ALCAM, DPT, CACYBP, ACLY, CFH, CHMP4A, ALB, KRT10, ABCC6,
ALG12, PTPRF, DNASE1L3, PROS1, NR3C1, ACOT9, TADA3, IGHM, CEP68, HIC2, PRDX3, VCAM1, CD164, IL17RC, PTPRC, CHRNA2, PTK2B, IKBKE, APAF1, CYBB, KRT5, PPIG, GRIP2, DNAH3, RNH1,
MXI1, GNAI3, GRK6, LIN7A, COL18A1, ABR, MIA2, KAT2B, CBLL1, KIFC3, ATF7IP, ACADL, PROM1, CPNE6, ATP6V0A1, DPM2

Down-regulated or lower (101):
ACTR2, ADD3, ADSL, AGK, ALDOC, ARID4B, ASF1A, ASGR1, ASMT, ASPN, ATG9A, ATP2A3, ATP2C1, ATP6V0E1, ATP6V1C1, ATP9A, B3GALT1, BAHCC1, BAHD1, BLK, BRD3, C3, CACNA1I, CALM1, CALML3,
CASK, CASP1, CBLB, CCHCR1, CD244, CD3G, CD4, CDK5RAP3, CDKN1C, CGGBP1, CHD3, CISD1, CMKLR1, CNOT7, CREB3L1, CRHR2, CSPG5, DAXX, DICER1, DMAC2L, DNAH17, DNAJC4, DOCK6, DSP, DTX3,
ELAVL1, ELK4, EPHA3, ERAP1, EYA2, FAM171A1, FBXO11, FDFT1, FERMT2, FGFR2, FZD1, GGCX, GNG11, GNPDA1, GPR161, HILPDA, HLA-DMA, IFNA2, ILRUN, JMJD6, JPT2, KBTBD2, KCND3, KIF14, KXD1,
LIPA, LPGAT1, LYRM1, MOG, NCK2, NOC2L, NOSIP, NUP214, PCM1, PDE4DIP, PUM2, RAB3GAP1, RAC2, RFC2, RFX5, RPAP1, SLC19A4P, SMNDC1, STAT5B, TCERG1, TMCO1, TRAPPC6A, TSPAN3, TUBB6, USP14,
VAV3

Gene list: CPC005 MCF7 6H-vorinostat-10.0
